# CINP

Organism: Homo sapiens
Source: Harmonizome dataset CM4AI KOLF21J CRISPRi Gene Perturbation Atlas
Set type: gene perturbation
Association: gene-gene perturbation associations by differential expression of gene A following perturbation of gene B
Measurement: gene expression by RNA-seq

cyclin-dependent kinase 2 interacting protein. The protein encoded by this gene is reported to be a component of the DNA replication complex as well as a genome-maintenance protein. It may interact with proteins important for replication initiation and has been shown to bind chromatin at the G1 phase of the cell cycle and dissociate from chromatin with replication initiation. It may also serve to regulate checkpoint signaling as part of the DNA damage response. [provided by RefSeq, Jul 2013] (NCBI Entrez Gene Database, 51550)

Increased expression (263):
HSD3B7 MOB3C FMO3 DDX43 ZXDB PLK5 CD79B KMO LYPD1 RARA HSPB2 CYB561D1 CTSF TLR2 SHOX2 MUSK GOLGA6L10 OXTR CES3 SLC17A7 SPAM1 UPK1A DCDC2B MICAL2 SPATA2L
SEZ6L RNF214 AKR7L SLC6A2 VSTM2B WDR88 MUC6 IGFL3 KLRK1 BTN1A1 GLUD2 CELF3 PCDHB4 UGT1A8 MAGEA4 TMEM191C PAX5 TMEM132C DNAH2 CCDC87 VENTX FXYD2 ABRA OR6B1 EPSTI1
KIF19 LPO NWD1 SLC22A9 CHGB TMEM71 TNS4 PARP10 MAGED4 LRRIQ4 GNRHR NCCRP1 HYPK MYL2 PRCD MAP3K4-AS1 ZNF221 DNAAF1 GIPR APOBEC3H XKR7 PARVG CSAG2 WNT9B SHC4
OR10AG1 C2orf72 BGN PSPN LOC122526780 LOC124903233 SMIM45 H4C12 H2BC26 IHO1 SEPTIN12 MPIG6B MINAR2 GPRASP3 PLB1 PIWIL3 PTGDR2 SAXO5 WSCD2 LOC390937 GOLGA6L7 KLK1 LAPTM5 UPK3B IL4I1
PDE6A POLR2J2 CHRD COL6A6 PIWIL4 FAM186B LECT2 SCN7A C1QL3 MIA SLC45A2 AWAT1 C1orf167 SCRT1 CEMP1 IL17D CDH12 P2RX6 P2RX1 EGR2 ILDR2 SAMD5 SERPINI1 MAP6 ITGA11
SPEF1 IL9R TPPP3 RGCC PPP1R14C SNX31 EMP1 TBXA2R XK TMEM139 TMEM130 HCK MUC16 SERPINA5 DSC1 ISL1 SCNN1D XIRP2 TMEM31 MEPE ADAM11 PACRG UNC5A PLA2G5 NPY2R
TEX29 EVI2A FCER1G SLC36A2 GOLGA8K C2orf81 TM4SF19 IDI2 AOAH CLEC4A MOG ALDH3A1 NYX DEFB135 NOTCH4 TYR GPR146 OPTC GCNT7 HNRNPK NPFFR1 CD8B ZBED6 DNAH12 ITPKA
COL12A1 CYP2C19 KCTD11 STAB1 POTEF KRT13 PSORS1C1 EPX CALML6 SHOX LRTM2 FZD1 GGN STOML3 BTNL9 KRT222 NKPD1 EIF3CL HCRT TTLL10 LY6G5C HDAC10 SYT11 CHMP3 GNE
THRB LRRC4 RANGAP1 C12orf56 SLC39A8 SOX3 ARK2C STK36 LAG3 ZNF451 LAD1 ERBB4 ARMCX6 DHX34 LARGE1 GHR WASL CEP152 ATAD3B STC1 TVP23A RSF1 SPECC1L PLCXD1 SPATA24
URB2 NIN ACOT8 CDKL2 SEMA4B MAD1L1 PNPLA2 ZNF544 ZC3H7A ATG5 ST6GAL2 UBE2Q1 ADCY9 ACVR1 GUSB ALKBH6 DYNLT3 SBSPON NRG2 LYSMD2 HYAL2 PPP2R5B GPER1 CLYBL CDK15
TMEM87B GLB1L3 PIGN NVL GSKIP NUMB ZBTB4 CD2AP ATRNL1 ZNF146 ETAA1 ATXN2 WAPL

Decreased expression (134):
ATPSCKMT OSMR AHNAK JMJD4 IQANK1 ZNFX1 CWF19L1 GNPDA2 ANKZF1 HAUS2 NUP62CL HYAL3 FBXO4 RUNDC3B HGF PGAM2 SPESP1 PTGES3L CNNM1 H2BC10 FTCD KCNE3 CHD5 ZNF879 ABCA2
PTGES CARD14 C19orf85 H3C6 TMEM269 SPACDR BTBD6 CAPN6 ASB6 FAM133A LEF1 ZNF572 FBXO44 CCDC81 RNASE4 GJA5 HRH3 PLEKHG4 ENPP2 APP-DT PKHD1L1 PHYHIP PIK3R6 UPK1B TFCP2L1
NLRC5 G0S2 FGF18 FANCD2OS INPP4B ARL9 FSTL5 POU3F4 SIGLEC10 DPH1 GFY PRSS3 RP9 ATP6V0C PRKD2 POLR1A PLD2 CARD10 HECTD3 NDRG4 DBP KBTBD6 BCL10 MALRD1 ARMC5
ZNF449 JRKL GPX4 TMEM52 SLC24A3 SNAP29 TFIP11 LRRC4B SUDS3 OTUD3 MTFR2 ZNF350 ZC2HC1C ETF1 MMS22L SAV1 NAA30 MUC3A CLIC1 POLI AP4B1 PIGB CA10 LRP10 AGFG1
PRDX6 CEMIP2 ARHGEF5 TMEM37 COL1A1 HMGN3 DHRS1 CTNNBIP1 POU5F1 NOCT F2R RPS7 MRPL32 FAM89A FAM110C NEMP2 SELENOI TAF9 GRIA1 LIX1L FN3K RPL10 KIFC1 PARK7 NTAQ1
RAB32 ZYX RPL13 TERF2 RPL36AL ZNF107 ARL10 MRPL24 PLRG1
